Organism: Homo sapiens
Source: Enrichr library HDSigDB Human 2021
Set type: gene signatures collected for Huntington's disease research
Resource: https://www.hdinhd.org/

Genes (781):
AARSD1, ABCA3, ABCB9, ABCC5, ABI3BP, ABL1, ABRACL, ACAA2, ACE, ACOT8, ACOT9, ACTL6A, ACTN1, ACTN2, ACTR10, ACTR3, ACVR1B, ADAM11, ADAM17, ADAM23, ADAM9, ADCY3, ADCY9, ADCYAP1R1, ADD1,
ADORA1, AEN, AFG2A, AGO2, AGRN, AHCY, AIMP1, AKT2, AKTIP, ALAD, AMBRA1, AMZ2, ANKRD17, ANKRD24, ANKRD46, ANXA3, ANXA6, ANXA7, AOPEP, AP3M2, APBB3, APEX1, APOE, APPL1, ARF3,
ARHGAP6, ARHGEF12, ARHGEF3, ARL4A, ARL4C, ARMCX2, ARMCX5, ARPP19, ASB6, ASF1A, ATAD3A, ATAD3B, ATAD3C, ATF4, ATF6, ATP13A2, ATP1B2, ATP2A2, ATP6V0D1, ATP6V1E1, ATXN7L3B, AZI2, BAALC, BCAS3, BCL11A,
BCL2L1, BIRC8, BNIP2, BOD1L1, BRAF, BRCA1, BRINP1, BTF3, C1GALT1, C8orf44-SGK3, CAB39, CADM1, CALR, CAMK1, CAMK1D, CAMKK1, CAMKK2, CANX, CAPN15, CARTPT, CBR3, CBX6, CCAR2, CCDC166, CCDC28A,
CCDC43, CCDC91, CCL25, CCL27, CCM2, CCND2, CCNG1, CCNG2, CCNQ, CCSAP, CD163, CD47, CDADC1, CDC20, CDC42EP3, CDC42SE2, CDC50A, CDC73, CDCA7, CDH9, CDHR1, CDIP1, CDK7, CEBPG, CELF1,
CGREF1, CHCHD1, CHGB, CHKA, CHN2, CHST1, CHST15, CIBAR1, CIRBP, CKS1B, CLASP1, CLOCK, CLPP, CLPTM1, CLSTN3, CMYA5, CNNM2, CNOT6, CNPY2, COL6A1, COL6A2, COMMD2, COMMD6, COX16, COX20,
COX7C, CREBRF, CREG1, CRIP2, CRY1, CRY2, CTDSPL, CTSB, CWC27, CX3CR1, CYB561, CYB5R1, CYB5R4, CYRIB, CYTH2, CZIB, DBI, DBT, DCLK1, DCP1A, DCTN4, DDIT3, DDIT4L, DDX50, DECR2,
DENR, DESI2, DHRS3, DHX57, DIP2B, DIS3, DLK2, DNAJB4, DNAJC13, DNAJC17, DOC2B, DOLK, DPP8, DPYSL3, DPYSL4, DRAM2, DTYMK, DUSP12, DUT, EBNA1BP2, ECE2, EEF1B2, EEPD1, EGFL7, EHBP1L1,
EIF3C, EIF3CL, EIF3G, EIF4E3, EIF5, EIF6, ELAPOR1, ELMO2, EML6, ENY2, EP400, EPB41L4B, EPDR1, EPHA7, EPHX1, ERC1, ERC2, ERF, ERG28, ERICH3, ERLEC1, ERP44, ETFBKMT, EVPL, EWSR1,
EXOC6, EXOSC1, EXOSC4, F2R, FAIM, FAM131A, FBL, FBXL20, FECH, FHIT, FIBP, FLNA, FOXO1, FOXO3, FSTL1, FXN, FXYD2, G3BP2, G6PD, GABARAPL1, GABARAPL3, GADD45GIP1, GALNT1, GALNT2, GATAD1,
GBA2, GCNT2, GDPD5, GFAP, GFER, GGA2, GGCT, GHITM, GJA1, GKAP1, GLDC, GLG1, GLRX2, GLRX3, GMCL1, GMCL2, GMPR, GNG4, GON4L, GOT1, GPATCH4, GPATCH8, GPD1, GPD2, GPHRA,
GPHRB, GPI, GPR155, GPR83, GPSM1, GPX6, GRIA1, GRIK5, GRK6, GRM8, GSPT2, GTF2F2, GTF2H2, GTF2H2C, GTF2H2C_2, GTF3C6, GTPBP2, GUCY1A1, H2AC4, H2AC8, H3-3A, H3-5, HAPLN1, HDAC6, HDLBP,
HERC1, HEXIM1, HIBCH, HIGD2A, HIGD2B, HINT1, HIP1, HLCS, HLF, HMBS, HMGB1, HMGB2, HPF1, IFT140, IKBKG, IL17RC, IL34, IMMP1L, INTS12, INTS6, ISOC2, ISYNA1, ITM2C, ITSN1, KAT2A,
KCMF1, KCND2, KCNIP2, KDM1A, KIF17, KIF5B, KIFAP3, KLHL22, KMT2A, KMT2E, KRT10, KRTCAP2, LAMTOR2, LANCL1, LAP3, LARGE1, LCK, LGALS1, LGI1, LIMCH1, LLPH, LMF1, LMO2, LPIN2, LRRC61,
LRRK2, LSM4, LYAR, LYST, MAD1L1, MAD2L2, MAGEE1, MAN1A2, MANSC1, MAP2K4, MAP3K12, MAPK1, MAPKAP1, MAPRE1, MAPRE3, MBD3, MBP, MBTPS1, MCM3, MCM3AP, MDH1, MDP1, MECP2, MED1, MEF2D,
MEIS2, MEST, METAP1, METTL1, METTL5, MINDY1, MIX23, MKNK2, MLEC, MLLT11, MLX, MME, MNAT1, MNS1, MPHOSPH9, MRM1, MRNIP, MRPL13, MRPL18, MRPL42, MRPL51, MRPL52, MRPS15, MRPS18A, MRPS18C,
MRPS22, MRPS24, MRPS5, MRPS7, MRTFA, MSL1, MTPN, MUS81, MUSK, MVD, MXD4, MYL12A, MYL12B, MYL6, MYO18A, MYO5A, MYO9A, MYT1L, NAP1L1, NAPA, NASP, NAT8, NAT8B, NAV2, NCAM2,
NDFIP2, NDRG1, NDRG4, NDST1, NDUFA10, NDUFB10, NDUFS4, NECTIN3, NETO1, NFS1, NHP2, NIP7, NISCH, NLE1, NLGN2, NME6, NMT1, NOL12, NOL7, NOP58, NORAD, NPRL2, NR2F1, NRDE2, NSUN2,
NT5C2, NUDT16L1, NUDT19, NUF2, OAZ2, OGT, ORMDL1, ORMDL2, OSBP, OSBPL2, OTUD5, OTULINL, OVGP1, PABPC4, PACS1, PAFAH1B3, PARD3, PCDHB16, PCDHB4, PCSK7, PCYOX1, PDCD2, PDCD2L, PDCD5, PDCL3,
PDE4DIP, PDE7A, PER3, PEX11A, PFDN2, PFKL, PGAM2, PHF5A, PHGDH, PI4KA, PIGF, PIH1D1, PIK3R4, PIP4K2C, PKP2, PLCB1, PLCL2, PLD3, PLEKHA5, PLEKHA6, PLTP, PNKP, PNP, PNPLA6, PNPO,
POLR2I, PPFIA4, PPP1R11, PPP1R2, PPP1R2B, PPP1R2P1, PRDX2, PRELID3B, PRIM1, PRIM2, PRKACB, PRKAR1B, PRMT7, PSEN1, PSMG1, PSPH, PTBP3, PTEN, PTGDS, PTGES3L-AARSD1, PTPN9, PTPRJ, PTPRVP, PTTG1, PTTG2,
PTTG3P, PUM3, PUS1, RAB11B, RAB15, RAB23, RAB3B, RAB40C, RABEP1, RACGAP1, RAD23A, RAI1, RANGRF, RAP2B, RARB, RASL11B, RASSF7, RBBP6, RBM28, RBM4, RCBTB2, REM2, RERE, RERG, RETREG2,
RFC3, RFC4, RFX5, RGS19, RGS4, RHBDL3, RHOBTB2, RIDA, RIMKLB, RNF111, RNF112, RNF114, RNF146, RNF44, RPAP3, RPF1, RPF2, RPL12, RPL18, RPL22L1, RPL7L1, RPLP0, RPLP0P6, RPP40, RPS12,
RPS15, RPS27L, RPS6, RPS6KA2, RPSA, RPSA2, RRN3, RRN3P2, RSPH3, RTL8A, RTL8B, RTL8C, RUSC1, RWDD1, RXYLT1, RYR1, RYR2, RYR3, S100PBP, SAP30L, SBNO1, SC5D, SCAMP1, SCAP, SCFD1,
SCG5, SCN3B, SCRN3, SDC3, SEC11C, SEC14L1, SEC16A, SEC24B, SEM1, SENP6, SEPTIN4, SERPINB1, SESN1, SET, SETSIP, SFT2D2, SFXN1, SFXN3, SFXN4, SGF29, SGK3, SH3BP5, SIAE, SIRPA, SIRPB1,
SIRPG, SLC12A6, SLC25A11, SLC25A22, SLC25A28, SLC25A29, SLC25A33, SLC25A5, SLC35B4, SLC38A10, SLC41A1, SLC44A1, SLC4A4, SLC9A1, SLX1A, SLX1B, SMAD2, SMC5, SMG5, SMIM29, SMPD3, SNCA, SND1, SNHG5, SNRPA1,
SNRPB, SON, SORT1, SPAST, SPIN1, SPINT1, SPON1, SPR, SPTBN2, SPTSSB, SREK1, SRP9, SRR, SRRT, SSBP1, SSBP2, ST7L, ST8SIA3, STAT3, STMN1, STX18, SUN1, SUN2, SUPT20H, SURF1,
SYN1, SYNE1, SYNGR1, SYNPO, SYT11, SYVN1, TAF9, TAGLN, TAGLN3, TBC1D8, TCF19, TCFL5, TCHH, TDRD7, TDRP, TEF, TFB1M, TGS1, TIMM13, TIMM8A, TIMM9, TM9SF2, TMA16, TMED1, TMED3,
TMEM126A, TMEM132A, TMEM167A, TMEM185A, TMEM223, TMEM35A, TMPO, TMUB2, TNFRSF19, TNFRSF21, TNRC6A, TNRC6C, TOLLIP, TOMM70, TOP1MT, TPM4, TPRKB, TPX2, TRA2B, TRAK1, TRAM1L1, TRAPPC12, TRIM11, TRIM25, TRIM44,
TRMT10B, TRPV2, TSLIG3A, TSPAN6, TSR3, TUBA4A, TUBB2A, TUBB2B, TUG1, TVP23A, TWF1, TXNDC17, TYW5, U2SURP, UBE2D2, UBE2D3, UBE2G2, UBE2J1, UBE2K, UBE4B, UBLCP1, UBXN2A, UCHL1, UCHL3, UFD1,
UHMK1, ULK2, URM1, USP2, USP20, USP48, VIM, VPS26B, VPS29, VPS36, WBP1L, WDR33, WDR74, WFS1, WNT2, WNT5B, XIAP, YAE1, YPEL5, YY1AP1, ZC3H11A, ZC3H11B, ZC3H8, ZFR2, ZMYND8,
ZNF239, ZNF274, ZNF318, ZNF436, ZNHIT3, ZYG11B

Set: Expression In 9 Wk TIF-IA KO HD Mice GSE29647
Study: GSE29647
